# Bromodomain Inhhibitor Genetically Non-Small GSE114601 3

Organism: Mus musculus
Source: Enrichr library RNAseq Automatic GEO Signatures Mouse
Set type: genes differentially expressed between conditions of a GEO RNA-seq study

Up-regulated or higher (250):
4930562C15Rik 9930012K11Rik AA986860 Abcg2 AC149090.1 Acox3 Adam28 Adgrf5 Akr1c14 Aldh1a1 Aldh1a3 Aldh1a7 Aldh3a1 Ankle2 Ankrd33b Ankrd50 Apob Apod Appl2 Atf1 Atp6-ps Atp7b B3gnt3 B4galt6 Bach1
BC022687 Bcar3 Bche Birc3 Bmp3 C130074G19Rik C1qtnf6 Cab39l Cav2 Cbx7 Ccdc141 Ccng2 Cd93 Cebpg Cecr2 Ces1d Cfh Cnst Col23a1 Cox6a1 Cox8a Cracdl Creb5 Crebrf Creg1
Ctsb Ctsl Cyb5a Cyp2f2 Cyp39a1 Depp1 Deptor Dixdc1 Gpt Dsg2 Duox2 Dzip1l Eaf1 Elac1 Elovl5 Emb Eogt Eps8l3 Esd Fam13a Fam3d Fbxo34 Fdx1 Fitm2 Fkbp5
Fmo2 Fzd5 G6pdx Gbp2 Gclc Gem Gfra1 Ggact Glul Gm12258 Gm3336 Gm44245 Gm4841 Gpa33 Gpr107 Gsta1 Gsta3 Gsta4 Gsto1 Heg1 Hp Hsd17b11 Iah1 Iars2 Igfbp6
Iigp1c Impa1 Inpp5k Insig1 Jcad Josd1 Jtb Kcnj15 Klf15 Krt20 Lamc3 Lars2 Lifr Liph Lpin2 Lrp2bp Ly6a Ly6e Lypd8 Mal2 Mfap3 Mgst1 Micall1 Micos10 Mideas
Miip Mims1 Mims2 Mrps17 Mrps23 Msln mt-Atp6 mt-Atp8 mt-Co3 mt-Cytb mt-Nd1 mt-Nd2 mt-Nd4 mt-Nd4l mt-Nd5 mt-Nd6 Mtpap Mtrnr2l7 Muc17 Mucl3 Mxd1 Mxd4 Mycl Nceh1 Nebl
Noct Npc1 Npc2 Ogfrl1 Osgin1 Pcmtd2 Pcyox1 Pdk4 Peg3 Per2 Per3 Perp Pik3ip1 Plac8 Plekhb2 Plekhg6 Pmvk Pnpla2 Poc5 Prdx6 Proser2 Prpf18 Prrg3 Psapl1 Psca
Ptpn13 Pttg1ip Pmp22 Qsox1 Rab43 Rab5a Rassf6 Rchy1 Retreg1 Rgs5 Rpl31-ps8 Scarb1 Scgb1a1 Sdcbp2 Sdhc Selenop Serinc3 Serpine1 Sft2d2 Sgpp1 Sgsm3 Sik1 Slc16a7 Slc1a2 Slc25a18
Slc25a51 Slc30a4 Slc35e3 Slc3a2 Slc5a5 Slc6a20b Smim14 Sorbs3 Sord Sowahc Sox2 Sprr1a Srxn1 Sun1 Swt1 Syde2 Syf2 Tcn2 Tef Tff1 Tgtp1 Timp3 Tlr6 Tmcc3 Tmem170b
Tpd52 Tpt1 Traf1 Trim56 Trp53inp1 Tsc22d3 Tsku Tspan2 Ttc33 Txnrd1 Ube2v1 Uqcr10 Vamp8 Vmn2r12 Vsig10 Wfdc2 Yipf6 Zbed4 Zbed6 Zbtb16 Zc3h3 Zc3h6 Zfp1009 Zfp68 Zhx3

Down-regulated or lower (250):
Aebp1 Zfp462 Copa HIST1H2AP Manf H2bc24 H2ac8 Hnrnpa1 Snx2 H3c13 Eri3 H2ac12 Atoh8 Tubb6 Adpgk Rps18-ps6 Mycn H2bc12 Flvcr2 Fzd7 Nrn1 H2ac20 Dab2 Pou3f2 H2bc3
H4c4 Lamp3 Mitf Dock7 Mrc2 Ptma H4c12 Dysf Zfp385b Ctnnd2 Stk39 Gm10132 Mafb Chsy1 Septin7 H2bc18 Rgs16 Dcaf1 Uba1 Gm4149 Thbs3 Timm8a1 Fjx1 Hecw1 Eef1g
Moxd1 Sox9 Jag2 H2bc7 Thbs1 Kif23 Mfsd2a Inpp4b Col4a5 Lmna H2-Q1 Snx5 Taf10 H4c2 H2bc8 Gm10123 Septin9 Cavin1 H4c1 Dedd Gm12844 H3c15 Csnk2a1-ps3 Nutf2-ps1 Dpp4
Sulf2 Gm10254 Calu Grik5 H2ac10 Cct3 Rspry1 Gm9531 Ankrd13b Gm15557 Cald1 Anxa2 Myl6 Ascc3 Mex3a H2bc9 H4c8 H2ac11 Myh7 Gphn Palld Ptov1 Vegfa Clcn5 Gm6206
H2bc14 Actb Top2a Gm10335 Gm12715 Rps6ka3 Snd1 Cnn2 Arhgap6 Eya3 Mbd3 Son Hspa2 Pcbp1 Eif5a Ap3s1-ps1 Dnm1 Actn4 Psmd14 H2ac23 Hnrnph1 Bzw2 Hnrnpa3 Ints3 Eif4a-ps4
Zfp362 Lmnb1 Adgrl1 Tubb4b Chd3 Slc1a3 H2af-ps2 Nup62 Unc13c Hunk Qrich1 Prmt1 H2ac15 Egr1 Tpm1 Serpinh1 Ppia Wnt7a Myh6 Srf Ube2l3 Hnrnpab Gm7887 Mta1 Nsf
Prrc2a Ppp1r14c Etv5 Tmsb10 Rpsa-ps10 Arhgap17 Adamts6 H2bc15 Pabpc4 Zfand3 Actg1 Bmp4 Vil1 H4c6 Tubb2b H3c3 Ube2s Mcm2 Ahcyl2 Slc8a1 Rps27a-ps2 Erf Pdia3 H2ac13 H2ax
Dynll1 Pgap2 Antxr1 Rbpms Mtf1 Tgfbi H4c11 Slc16a2 Tubb5 H4c18 Col12a1 Rbm10 H4c17 Smg7 Mapkap1 Ccn1 Tln1 Ivns1abp Rfx7 Qki Tuba1a H3c2 Slc7a6 Sgms1 Hpf1
Anxa5 Id2 H4c9 Acta2 H2bc13 Syncrip Dnah2 Dlk1 Glud1 Agpat1 Tuba1b Adamts9 Foxp2 Ube2n-ps1 H3c10 Gm8203 Rbmxl1 Rgs4 Pfn1 Phlda1 Scg5 Col1a1 H2ac6 H3c8 Stmn1
Gm10288 H2ac4 Epha7 Egfl6 Tubb2a Prelid1 Tgfb3 H2bc22 Smarca1 Clstn3 Mcm4 Ap2b1 Atp13a4 Ybx1 Angptl2 Fzd2 Kat2a Gm9892 Bcl9 Magi1 H3c11 Pde7b Fam25a Parp8 Smarcd3

Study: GSE114601
